Mifepristone_A-427
Homo sapiens, Harmonizome dataset Tahoe Therapeutics Tahoe 100M Perturbation Atlas

Mifepristone perturbation in A-427 cell line (Tahoe Therapeutics)

Set type: drug perturbation
Association: gene-drug perturbation associations by differential expression of gene following drug perturbation
Measurement: gene expression by RNA-seq

Increased expression (100):
- NPM1 (nucleophosmin 1)
- HSP90AB1 (heat shock protein 90 alpha family class B member 1)
- ERRFI1 (ERBB receptor feedback inhibitor 1)
- YAP1 (Yes1 associated transcriptional regulator)
- PCBP2 (poly(rC) binding protein 2)
- PDE4D (phosphodiesterase 4D)
- DST (dystonin)
- EIF4B (eukaryotic translation initiation factor 4B)
- UAP1 (UDP-N-acetylglucosamine pyrophosphorylase 1)
- PDGFC (platelet derived growth factor C)
- CCNL1 (cyclin L1)
- TPM3 (tropomyosin 3)
- ITGB1 (integrin subunit beta 1)
- RPL3 (ribosomal protein L3)
- AHNAK (AHNAK nucleoprotein)
- MDM2 (MDM2 proto-oncogene)
- CENPF (centromere protein F)
- DYNC1H1 (dynein cytoplasmic 1 heavy chain 1)
- EEF2 (eukaryotic translation elongation factor 2)
- EIF4G2 (eukaryotic translation initiation factor 4 gamma 2)
- ECT2 (epithelial cell transforming 2)
- IPO7 (importin 7)
- EGLN1 (egl-9 family hypoxia inducible factor 1)
- HNRNPA1 (heterogeneous nuclear ribonucleoprotein A1)
- TENM3 (teneurin transmembrane protein 3)
- XPO1 (exportin 1)
- DSPP (dentin sialophosphoprotein)
- KIF5B (kinesin family member 5B)
- HSPA9 (heat shock protein family A (Hsp70) member 9)
- PDK4 (pyruvate dehydrogenase kinase 4)
- SPTBN1 (spectrin beta, non-erythrocytic 1)
- WDR43 (WD repeat domain 43)
- POTEF (POTE ankyrin domain family member F)
- PCM1 (pericentriolar material 1)
- USP9X (ubiquitin specific peptidase 9 X-linked)
- MTHFD2 (methylenetetrahydrofolate dehydrogenase (NADP+ dependent) 2, methenyltetrahydrofolate cyclohydrolase)
- DNAJC5 (DnaJ heat shock protein family (Hsp40) member C5)
- ANXA1 (annexin A1)
- HSPA8 (heat shock protein family A (Hsp70) member 8)
- MKI67 (marker of proliferation Ki-67)
- EIF3A (eukaryotic translation initiation factor 3 subunit A)
- HIVEP2 (HIVEP zinc finger 2)
- UBR4 (ubiquitin protein ligase E3 component n-recognin 4)
- PREPL (prolyl endopeptidase like)
- CLDND1 (claudin domain containing 1)
- RPL4 (ribosomal protein L4)
- MYH9 (myosin heavy chain 9)
- NEK7 (NIMA related kinase 7)
- ENO1 (enolase 1)
- BNIP3 (BCL2 interacting protein 3)
- KPNA4 (karyopherin subunit alpha 4)
- CKAP5 (cytoskeleton associated protein 5)
- FAT1 (FAT atypical cadherin 1)
- SYNE2 (spectrin repeat containing nuclear envelope protein 2)
- HUWE1 (HECT, UBA and WWE domain containing E3 ubiquitin protein ligase 1)
- MAP1B (microtubule associated protein 1B)
- MCL1 (MCL1 apoptosis regulator, BCL2 family member)
- MED13L (mediator complex subunit 13L)
- PLK2 (polo like kinase 2)
- TOP2B (DNA topoisomerase II beta)
- PSMD2 (proteasome 26S subunit ubiquitin receptor, non-ATPase 2)
- ANKRD36 (ankyrin repeat domain 36)
- GASK1B (golgi associated kinase 1B)
- APP (amyloid beta precursor protein)
- TOP2A (DNA topoisomerase II alpha)
- HNRNPR (heterogeneous nuclear ribonucleoprotein R)
- TNPO1 (transportin 1)
- RB1CC1 (RB1 inducible coiled-coil 1)
- CLTC (clathrin heavy chain)
- EIF4G1 (eukaryotic translation initiation factor 4 gamma 1)
- HLTF (helicase like transcription factor)
- PPP1R15A (protein phosphatase 1 regulatory subunit 15A)
- NFE2L1 (NFE2 like bZIP transcription factor 1)
- SFPQ (splicing factor proline and glutamine rich)
- GOLT1A (golgi transport 1A)
- SREK1 (splicing regulatory glutamic acid and lysine rich protein 1)
- KDM6A (lysine demethylase 6A)
- RIMKLB (ribosomal modification protein rimK like family member B)
- PSME4 (proteasome activator subunit 4)
- MYL6 (myosin light chain 6)
- CEP70 (centrosomal protein 70)
- EEF1A1 (eukaryotic translation elongation factor 1 alpha 1)
- UCHL1 (ubiquitin C-terminal hydrolase L1)
- POLR2B (RNA polymerase II subunit B)
- NCKAP1 (NCK associated protein 1)
- HNRNPU (heterogeneous nuclear ribonucleoprotein U)
- NSUN2 (NOP2/Sun RNA methyltransferase 2)
- ADAR (adenosine deaminase RNA specific)
- WNK1 (WNK lysine deficient protein kinase 1)
- TPR (translocated promoter region, nuclear basket protein)
- AFDN (afadin, adherens junction formation factor)
- SPAG5 (sperm associated antigen 5)
- SET (SET nuclear proto-oncogene)
- SS18 (SS18 subunit of BAF chromatin remodeling complex)
- ADAM17 (ADAM metallopeptidase domain 17)
- VCL (vinculin)
- DIAPH1 (diaphanous related formin 1)
- NBAS (NBAS subunit of NRZ tethering complex)
- GARS1 (glycyl-tRNA synthetase 1)
- PTEN (phosphatase and tensin homolog)

Decreased expression (100):
VIM, GAPDH, TMSB10, AREG, FTL, SEMA3A, PTMA, SCD, RPL35A, RPS8, PCDH7, RPS6, HMGA2, RPLP1, CUBN, RPL19, HSP90AA1, TPT1, MYL12B, RPS27A, RPL23, RPS3, RPS19, SLC2A3, RPLP2,
RPL12, RPL34, RPS13, CNRIP1, RPL8, PFN1, RPL36, HSPB1, RPS24, RPL31, RPL26, GNAS, RPS29, HMGA1, RPS23, RPS21, ZNF804A, EHBP1, RPS16, ANKRD12, CCND1, EIF1, GCG, RPL37A, TUBA1B,
RPL28, ATP5F1B, RPS27, S100A6, VDAC1, YBX3, RPS12, RPL9, RPL38, RPL11, RPS14, RPS15, TPI1, RPS5, HSP90B1, RPL37, EGR1, RPLP0, STARD4, LOC112694756, RPS25, DPYD, RPS10, ERO1A, RACK1,
NAP1L1, SLC38A2, BPTF, PITPNC1, RPL36A, S100A10, LRRTM4, HMGB1, NFAT5, RPL32, ALDH1A1, HERC4, HSPA5, FUS, INTS6, IFIH1, TRMT112, RPL27A, NUCKS1, DCBLD2, SYT1, RPL5, SLC7A11, DLC1, SLC38A1
